Organism: Homo sapiens
Source: Harmonizome dataset LINCS L1000 CMAP Chemical Perturbation Consensus Signatures
Set type: small molecule perturbation
Association: gene-small molecule associations by differential expression of gene following small molecule perturbation
Measurement: gene expression by L1000 assay

Increased expression (7):
BNIP3, ALDOC, ERO1A, BNIP3L, P4HA1, PDK1, P4HA2

Set: SC-144
